CPC007 A375 24H-ncgc00183247-01-10.0
Homo sapiens, Enrichr library LINCS L1000 Chem Pert

Set type: genes differentially expressed after treatment with a drug or compound
Resource: https://clue.io/

Up-regulated or higher (88):
AASS, ABHD2, ABI2, ACRV1, ADAM20, ADCK2, ADCY2, ADSL, AGTR1, AKR1C1, ALDH3A2, AMDHD2, ANK1, AP2S1, AP3S2, APC2, ARHGAP28, ASPH, ASRGL1, ASS1, ATOX1, ATXN10, BBX, BCKDHB, BGN,
BIRC3, BNC2, BPESC1, C2CD5, CA14, CALCRL, CASP1, CD40, CEP135, CEP85, CHUK, CIB2, COCH, COLGALT2, COPZ2, CRIM1, CYLD, DCAF11, EPB41L1, EPS8L2, FEV, FGA, FGF14, FOXG1, FRMPD1,
GGA2, GHR, GM2A, GRID2, HUNK, ICOS, IL1R2, ITGB4, KCND2, KCNQ2, LAMA2, LHFPL6, NR3C1, NR3C2, NT5DC2, OGT, PLEKHH3, POLR1HASP, PPP1R14B, PTK2B, REX1BD, RGS9, RNH1, RNPS1, SLC27A3,
TM2D3, TMEM109, TOR1AIP1, XK, ZNF148, ZNF839, ZNF84, ZNF93, ZNHIT1, ZNRF4, ZP2, ZPBP, ZRSR2

Down-regulated or lower (47):
ALOX5AP ATP2B2 ATP6V0E1 BCL7A BTRC CACNB1 CALM1 CCNC CD3G CD4 CD40 CD59 CDC14B CDK1 CDV3 CENPC CEP68 CHML CLU COL10A1 CRB1 CSNK1G1 CTBP2 CYP1A2 CYP3A43
DENR EML3 ENSA GOLGA2 IGHM ITCH ITGA2B KCNJ12 KCNK7 KRTAP9-9 KYAT3 LCOR MAN2B1 MIA2 NQO2 NRSN2 NRTN OPLAH OSGIN1 PDE4DIP RASGRF1 VPS26C
